MGS141 Murine quad dysf v ctl PMID 16306063
Mus musculus, Enrichr library SysMyo Muscle Gene Sets

Study: PMID:16306063
Set type: genes differentially expressed in disease samples or models against controls
Resource: http://sys-myo.rhcloud.com/

Up-regulated or higher (142):
Melk Nfkbiz Sla Nxf1 Ccl2 Chrnb1 Ctsc Smo Spp1 Uba2 Lgmn LGALS3NUCB2 Fabp5 Ptprc Lilrb4a Cela1 Tyrobp Matn2 G3bp2 Skap2 S100a9 Inpp5d Lama2 Tnnc1 Bex3
IFI30SVEP1 Ywhaz Gadd45a Pabpn1 Cd52 Tuba1c Scoc Cd74 Fkbp7 Phf1 Ear1 Med1 Col8a1 Csrp3 Marcks Itgb2 Ly96 Col14a1 Bgn Rsrp1 Tnnt1 Ctsk Rgs14 Col3a1 Ppil4
Fap Ucp1 Tmem176b Tgfbi Kmt2e Csnk1e Rbp7 Glg1 Ctsl Tnni1 Nagk Myo9b Rbm6 Pcolce Hspa4 Ptpn18 Zp3 Hsp90b1 Laptm5 Rcn1 Cd68 Pmaip1 Sat1 Mpeg1 Serpine1
Sparc Vim STXBP3A Zfp445 F3 Bet1l Mgll Nfat5 Fbln1 Cln3 Ccl11 Fstl1 Klf4 Lrp1 Selplg Cd83 Atp2a2 Slc4a2 Snrpd1 Dhx9 Ccl7 Gamt Lyz1 Tlr2 Frg1
Adm Icam1 Lamb1 Tcte2 Gpnmb Cd53 Cyp19a1 Plp2rt Adgre1 Tfb2m Cfp Map3k5 Sertad2 Gmfg Pcm1 Kera Crtap Angpt2 Brd3 Pctp Comt Msrb3 Tmod2 Mrc1 Timp1
Plp2 Ccl24 Wif1 Plod2 Akap8l Dbp Apom Id2 Map3k1 Xlr3c Vcp Cma1 S100a4 Sp1 E4f1 C3ar1 Pros1
